Organism: Homo sapiens
Source: KnockTF
Method: differential expression after knockdown or knockout of a transcription factor or cofactor; direction is not given

Most changed genes, in the source's order (500):
FGF13 NELL2 IFI6 BST2 SLC39A7 AGR3 PSENEN CHAC1 TFF3 PIAS1 SLC7A11 PSAT1 ASCL1 CLIC3 APOD HINT3 HES4 BAX SERTAD3 STT3A LRP8 NFKBIZ BSG FOXI1 GNE
EGR2 TPRA1 KIF18A SDHAF4 SLC16A9 SELENOM PCK2 SCUBE2 KCNE4 ARHGEF6 RBM24 FOXA1 IFI44 IGF1R POLR1G SASH1 H3-3A FREM2 H2BC17 NCKAP5 PLEC MID1IP1 SYBU SPDYE2 TGIF2
GDPD1 ID1 RAI14 PPP4C H2AC17 HMCN1 CHIC2 PLEKHG1 ARPC4 MAD2L2 PSMB8 GHR PARD6A ACSL1 ANP32E ELOVL2 TMEM160 GHRH H1-2 TAF1D SCG2 AP1S1 H2BC4 NDP HPDL
EIF5A HNRNPL RLN2 GDAP1 MAP3K12 GARIN1A CALCR P2RY6 GARS1 L1CAM TMEM268 STC2 BBS12 GEMIN5 DNAJB6 RRS1 ATXN7L3B NPPA ZNF738 PPM1E TOB2 ELAPOR1 SULF1 PRDX5 PRMT7
LAMC1 AGPAT2 SARS1 KLHL13 SNRNP40 APCDD1 KLHDC3 IGFBP3 BIK LENG1 NR1D2 C4orf46 PNRC2 P2RX5 AGR2 NNMT KLK11 BANF1 WIPI1 GPR158 H4C8 NPY1R SLC7A5 NLRP7 HCP5
CLPTM1 PRKAR2B PRMT3 PLEKHA7 UBE2S THOC6 DNM1 AMD1 SYNGR4 IGDCC4 POU4F3 SYT14 CRISPLD1 CYP1A1 LAMB1 FHL1 VAMP5 FHOD1 HPS3 FOXA3 SCIN YPEL3 YJEFN3 DNAJC17 KLK6
ADAMTS1 PLEKHH1 SPI1 SCNN1B HLA-B WDR6 CPE SON KRT3 DDIT4 RPPH1 THBD TTC7B CAV1 CBS MYO5C S100A2 JDP2 ZBTB12 REV3L MAP7D1 KHDC1 RNF121 TRMT6 PODXL2
PMM2 ORC1 ENPEP FATE1 BCL7C TCEAL8 XPOT RAVER1 CXCR4 KDM1B ASPSCR1 ZCCHC13 SLC6A14 SEMA5A RFXANK LMTK3 H4C5 GNL3L MSMB ATP8B2 PRDM12 CAB39L CKS2 SERTAD1 POLR3F
PSD HAPLN1 MCOLN2 BLNK NUDT13 ACOT8 H3C6 SHISA2 MARCKS SCARNA15 UPP1 LOC100190986 FILIP1L ANXA3 SIL1 PUS1 TLE2 FAIM CEBPG PIK3C2G CHRDL1 DEDD2 POLQ GSC TESC
SNPH INCENP CSN3 GNGT2 STK39 SLC6A18 UBQLN3 KLRB1 GIMAP2 PKDCC INSIG2 MALT1 CTF1 ERBB2 GNB2 CPXM2 PDE2A CALB2 TUBE1 NUP160 RBM11 NKAIN1 MTHFD2 NALF2 ZBTB45
CHMP4B HSF1 RHOV STEEP1 NOP14 CCDC137 PIN1P1 IRF9 TINAGL1 RANBP2 KIF22 XPO4 RRP15 BCAS1 SLN PPIB FZD7 GYS1 UBN1 FUT9 RLF NUBPL CTSD IFI27 ZNF256
MRPL54 IFNW1 PKDREJ GTF2A1 SVBP PUS7 AP2S1 SNX8 MARK2 ST3GAL5 CEBPB ZYX CRIP2 MATCAP1 TNFSF9 LDAF1 MLKL FLYWCH2 PIGW MCM6 ENC1 MEIG1 LYPD6B PKD2 B4GALT5
ISOC2 SLC4A3 OTUD6B MT1M NAA50 ZNF785 KLHL15 UNKL FUT1 PRPF8 DHPS OSR2 RPS6KA3 BACE2 ZNF660 NFKBIE CCDC86 FUZ SET USP9X HLA-J TRAM1L1 RPS11 WDR24 PKIA
IGFBPL1 CARD6 CPXM1 NME3 DDX55 MMP9 IPO4 PSKH1 LRP4 TMEM120A FBXW9 SPATA21 PNP OSCP1 TUBB2A UBR5 TM7SF2 NDUFB7 BLMH ANKRD6 CRYBA4 STARD8 QSER1 DOCK10 PLPP7
PDP2 PALS2 METAP1 NPNT COL4A5 CENPV GORAB NECAP2 KRTAP4-9 ZFPL1 CS ASS1 LCP1 TMEM87B MTTP PGGHG DSPP LIN7B KATNAL1 PCDHB8 RCN1 MMEL1 PLBD1 TTR LPAR4
JPH3 OXCT1 LANCL3 CAP2 NEK10 PGBDF DPF2 ACOT7 DONSON TRIM23 GCLM HOXC6 SHANK1 DNAJC14 PPRC1 CALM1 S100A1 CD163L1 PGLYRP4 DNAJC3 YPEL2 H2AC8 ADCY10 MTO1 LPIN2
LOXHD1 CITED4 ULBP1 PM20D2 GABARAPL2 LDHAL6A PPP1R3E PSMC3 ZNF805 HSPA5 ACIN1 C17orf75 GABBR2 NANP PRPF6 RFWD3 HECTD3 SEPHS1 CST5 LPIN1 GKN2 ENPP7 GDF9 CRELD1 TPTE
RIT1 RSPH6A MRPL28 AKT1S1 PALM RARG C9orf78 CYP11B2 SURF1 BNIPL LRP2 CACNA2D2 PPP1R15B ARL2 ZNHIT1 LDHC NUMB APPL2 ANO8 FAR1 CCR3 MATN3 HSD11B2 MFSD8 EP300
RSBN1 MATN4 TPD52L2 RPAP1 ZFYVE1 DPH2 ZNF354B RHOBTB1 EPRS1 MVD LCE1B BAD GPCPD1 FXYD2 TRIL ZNF792 HS3ST3A1 DCXR ITGAV FLNA CTRC CAPRIN2 SNORA21 CELSR3 EFHD1
FRAT1 NAA35 CCDC78 NOP2 CFAP107 IL20 MAGEA10 RBM14 RAMP3 RPL39L CCNYL1 ZNF34 RPS10P7 USP24 PCP4 PLEKHG6 DPM2 ATAD1 PCNX3 SRSF6 PORCN JUND ST6GALNAC4 TAS2R9 NCKAP1

Perturbed factor: PIAS (DataSet_03_212)
